Organism: Homo sapiens
Source: Harmonizome dataset NIBR DRUG-seq U2OS MoA Box Gene Expression Profiles
Set type: drug perturbation
Association: gene-drug perturbation associations by differential expression of gene following drug perturbation
Measurement: gene expression by RNA-seq

Increased expression (28):
RPL35, RPL31, LSM7, RPL18A, RPL37A, MYL6, MDH2, RPL7A, PPDPF, UBA52, RPLP2, FAU, RPS9, RPS21, TRAP1, UBB, POLR2I, HSPB1, PGP, LGALS1, NDUFS8, TIMP1, RPL19, RPS5, TPM2,
NDUFA11, NDUFS7, TUBB4B

Decreased expression (3):
HLA-B, SNRNP200, FBH1

Gene list: BC-82-PP66_0.01uM
Dose=0.01uM, (E)-N'-(1-(5-chloro-2-hydroxyphenyl)ethylidene)-3-(morpholinosulfonyl)benzohydrazide, KDM1A inhibitor;KDM1A (LSD1) inhibitor targeting KDM1A (Novartis, 135743577)
Link: https://pubchem.ncbi.nlm.nih.gov/compound/135743577
